# lobeline-2763

Organism: Homo sapiens
Source: Harmonizome dataset CMAP Signatures of Differentially Expressed Genes for Small Molecules
Set type: small molecule perturbation
Association: gene-small molecule associations by differential expression of gene following small molecule perturbation
Measurement: gene expression by microarray

Increased expression (98):
ACTG2 AIM2 ALDH1L1 ALPL ANGPTL2 ARHGEF17 ARSD ATAT1 ATF6B ATOSB ATXN2L BGN C1QTNF1 C22orf46P C3AR1 CD1A CD36 CD83 CEP112 CNTN1 COL1A1 COX10 CTNNA1 CTSF DLGAP4
DNAAF11 DNASE1L2 DRD1 DRD5 EDIL3 EIF4G2 ELOVL2 ELOVL5 ETV5 FST FUT2 GNAT2 GRIN1 GUCY1B1 GUCY1B2 HFE HOXB6 HSD3B1 IDS IGF1 IL6ST IRF8 ITGB3 KIAA0319L KRT19P2
LENEP LIMCH1 LINC01587 MAGEB2 MAPK14 MARK4 MFGE8 MFNG MINK1 MYOZ1 N4BP2L1 NAA11 NBR2 NEURL1 NR6A1 NUMA1 NUP88 OSBPL10 OTOR PHOX2B PKP1 PLP1 POU2F2 RIN3 RPS4Y1
RRP12 RTN2 S100A9 SAMD4B SEMA4G SIGLEC7 SLC34A1 SLC9A5 SPOCK2 SPPL2B STMN1 STX7 SYNDIG1 TAGLN3 THRB TNFRSF10B TNFSF11 TRIM31 UPK3B VIPR2 WNT2 WSCD1 ZBTB7A

Decreased expression (100):
VPS54, GLS2, HOXC13, C1orf159, FUZ, UNC119, RASSF1, ARHGAP10, AGPAT3, HSD17B1, MXD3, CYB5R1, ENTPD7, RPS6KA4, CYP26A1, PFAS, SGTA, ADM, NFE2L3, KIF16B, POLDIP2, MKNK2, C9orf40, STIMATE, PHC1,
KRABD4, CYP27B1, BICRA, CHKB, CSTA, UBXN8, CHST10, PYCR3, ERCC5, FZD4, SLC38A12, TIMM22, SLC68A1, CD2AP, IGFBP2, WASF1, PLEKHM2, EPHA2, QTRT1, CAPN1, SIX1, THYN1, CTSV, RPS6KB2, LHPP,
BCL7C, MTMR6, FBXL4, CTC1, ASPHD1, NME3, NME7, ACTR8, SNIP1, RAB33B, NDUFA7, CLCN5, EGLN2, KCNMB4, FCHSD2, ITPKC, PARP12, H2AC25, STXBP2, ENTREP3, PIK3R2, HYAL2, PILRB, CLASP1, LINC00115,
GAA, PKN1, PRAF2, FHOD1, HIRA, ZNF468, USP18, DFFB, PPIP5K2, H2AC8, BAP1, RESF1, MTMR11, FAM50B, PNRC1, DGKD, SLC39A4, DNA2, TRAF6, CD302, TMEM254, GTF2F2, TSPO, ZBED1, PRRG1
